Gene list: CNOT3
Species: Homo sapiens
Database: Harmonizome dataset CM4AI KOLF21J CRISPRi Gene Perturbation Atlas
Description: CCR4-NOT transcription complex, subunit 3.  (NCBI Entrez Gene Database, 4849)
Set type: gene perturbation
Association: gene-gene perturbation associations by differential expression of gene A following perturbation of gene B
Measurement: gene expression by RNA-seq

Increased expression (493):
IL36R, P2RY8, NR0B1, ZC3H12D, KLF1, HNF4A, GDF6, ANXA1, COL7A1, RPS27L, NKPD1, ADRB1, NUDT17, SOX30, S100A2, FSCN3, CALR3, HSD17B1, BRINP2, VTCN1, CLRN1, ABCA10, POSTN, LAMP3, BBS9,
HKDC1, S1PR3, GSG1, DISP2, ESR1, OLFML1, MYBPHL, SP5, SPINK1, CAMK1G, EOLA1, TRPV2, OR2A42, PPDPFL, H4C14, ZFP57, CD38, VSTM2B, RFX4, NCCRP1, UMODL1, UCP3, KCNA6, FGFBP2, SLC67A1,
TMC2, MATCAP2, RAG1, ALPG, TMEM232, VAMP5, AASDHPPT, KLF7, HGF, LMO1, CILP, MYOM3, RFPL2, GRIA2, GFAP, GJB3, FETUB, APLN, ADTRP, DSG3, OLIG2, RRAD, GRXCR2, LILRB5, FOLR3,
PGBDF, SOX18, LRRC55, SUSD2, OXT, B3GNT8, FBXL15, SPN, C2orf78, CHRNB3, FAM181B, TNFSF9, GPAT2, UBASH3B, NWD2, SPAG6, NR4A3, ARSH, LEP, FGF7, KRT79, NT5E, C1GALT1C1L, ADGB, BIRC3,
TRPV5, ARSI, SFTPB, BHLHE40, PTGER3, PTGER4, LCN15, KCNIP4, CRX, MDM2, TTLL8, PRSS36, TMEM89, S100A5, PRSS22, C17orf114, TFF2, SMLR1, PLCZ1, C9orf43, FMO1, FRG2C, GOLGA6L10, MGAM, CATSPERH,
ABCA8, GLIPR1L2, BARX2, FAM90A12, TAS1R3, PNPLA1, GPR87, TUBA4B, PRDM6, CCER2, CLDN14, PLAAT4, CRACDL, JAML, H2AC18, MEIOSIN, PVALEF, PRRT1B, C8orf90, CPHXL2, CFAP65, GPX5, ROPN1L, ALDOB, ELFN2,
SPATS1, SLC7A13, H3-5, FYB1, TMEM179, SPDYC, AKR7L, KLHL31, MAP3K7CL, SLC6A4, FOXQ1, KLHL35, ZNF99, TBX21, DUXB, SERPINA11, DNASE1L2, ZEB2, TRIM15, TNFRSF6B, NANOS3, PPBP, CABP4, CD1C, FPR1,
DNMT3L, DSG1, MAL, SP140, GOLGA7B, RSPH14, RUNX3, KCNT1, PRR18, CLEC3A, PTGDR2, LOC390937, IL12RB1, CAPN11, OAS3, OAS2, PRB2, PTPRH, CLDN2, PCDHB7, SLC17A1, SLITRK1, C10orf105, PRR15L, ANKRD33,
PCDH20, TM4SF19, HPGDS, SERPINB5, ANKRD62, TMEM150B, TSPAN19, ZNF534, PLD1, SLC34A3, FCAR, IL10RA, SLC28A1, KIAA0825, CD86, BCAS1, ANKRD55, ADM5, TMEM86A, CLEC18B, GBA3, PHOSPHO1, ALDH3A1, SH2D1B, HCRT,
RAD51AP2, ZNF132, PSG5, APLNR, CST1, RGSL1, PSG3, CT55, LCNL1, CXCR6, KCNK7, DCAF12L2, GDPD4, CXCR2, DCN, APOC2, SIGLEC15, CLRN2, MOS, RSPH10B2, PGR, GLYATL3, OPRK1, TGM3, ANKRD30A,
CHI3L2, HLA-DQA1, CLEC2A, IL40, CD226, PASD1, LRRC24, DCST2, C8B, MS4A12, ICAM5, UTS2B, PPP1R14D, TMEM52B, KIAA1210, SAMD5, TSHR, NGB, CHST5, CER1, ITGAX, NPR3, PHACTR3, GRIN3B, RGCC,
PSD2, GOLGA8J, SLCO1C1, WNT5B, CALHM3, GPR179, PCDHGA7, GPR17, SHBG, KAZALD1, XCR1, FAM209B, TGM5, ARL13A, BPIFB1, PCDHGA2, LPO, ALOXE3, POPDC2, OCM, GRIPAP1, USP50, PLAAT3, KRT19, MYB,
RWDD2B, DNAJA1, ZMAT3, DRAM1, MBOAT7, SEMA6A, TLE4, SESN1, MYO15B, TIMM22, TIGD1, SEPTIN9, PHAX, GNG7, CCDC90B, EIF2B4, CEP55, GPR3, PIP5K1C, ITGA1, RPL39L, PF4, ANKRD24, TAFA2, PPP1R18,
UBALD1, IFNGR2, COQ8A, TCEAL4, SQSTM1, GDF15, RGL1, FOSL1, TRDN, COL1A1, CDK2AP2, LRRTM4, ARMH1, SMC3, ERP44, PSRC1, ORC5, TMEM229B, TGFB3, DNAJC5G, SLC26A7, CYSRT1, THPO, CTNNA3, PDZD7,
GLMP, EBI3, FER1L6, SLC7A14, CASZ1, PLCD3, TTC27, DDB2, ACTA2, DLGAP2, CDIP1, CALD1, ACER2, UTF1, PPFIA1, FGF2, VRK2, ZNF79, LNX1, CPNE4, DDIT4, SPOUT1, RASGRP2, EPB41L1, IQCJ,
JOSD2, GLS2, FHL2, CAV1, PREB, FXYD2, TTLL10, CCNB1, NUAK2, SBSPON, PARD6G, ATP6V0A4, NUP107, PTPN14, ZNF483, SRD5A3, GRTP1, IBTK, NNAT, ABHD12B, STUM, LRRC8E, C2, MX1, HEATR4,
SPP1, PLIN2, SPART, PIAS4, C14orf119, SMARCAL1, KRT8, BTG2, CCS, MITF, MRPS28, CWC25, LACTB, KANSL2, PPM1M, TUBB3, PET117, ASL, GRPR, CYB5B, SPATA6, ADCY8, WFDC2, ERC1, MYO6,
ZNF670, TCF7, CACNA1B, MAML2, CCDC102B, FOCAD, HLA-E, FDXR, NEK10, CFAP20, DHRS3, HMSD, HES6, PRAF2, BMP7, ECE1, RBM23, FOXRED1, TCEAL9, MACC1, TNFRSF10B, BNIP1, RBM4, CCT3, NEIL3,
TMEM63B, VWCE, LFNG, WIPF3, FAT1, DDX24, C1S, TNK2, RSU1, DCAF8, FBXO2, ARHGAP26, SNX17, RPL22L1, CLTCL1, RPL36AL, ATP7B, RSPO4, PHLDA3, FAAP24, GAL, SHROOM4, TIMM23B, FBXO22, ATXN3,
PIMREG, GRIA1, MRFAP1, MCAM, LENG9, PXDN, NT5C, KCP, SAMD13, CLNS1A, FRMD4A, ETFA, FBXL12, AP5B1, THAP1, ITPRID1, C4orf51, GPATCH1

Decreased expression (256):
RNFT1, LAPTM4B, OPCML, RXFP1, OR10AG1, AMIGO1, HPCAL4, CFAP52, DLK1, OAF, TFAP2E, SLC31A2, CCDC38, CARD14, C1orf167, LEKR1, DCST1, ZNF404, HORMAD2, CHAD, MOGAT3, LRRC61, TTPA, RPL10, PAK2,
TMEM167A, ANOS1, H3-3A, GNB3, HNRNPA1, CIAO2A, RBM3, SFRP1, H2AC21, UCK2, UQCRH, SS18L1, NUCKS1, RCN1, DNAJB12, TALDO1, PKHD1, ADAMTS7, TOP1, LMBRD2, ATP1A1, SERBP1, BMI1, SEC14L2, LCN2,
CHRM2, NUDT4B, ABRACL, BMF, MCOLN3, CTSO, NBPF9, ABTB1, EIF3E, PODXL, UTRN, EFCAB8, RPL5, BCAP31, EFCAB14, CDHR3, APOL2, EEF1B2, CCNH, SENP7, COX20, NR6A1, PMEPA1, POLR3G, NAA15,
TMEM126B, DMWD, ACOT8, CCDC62, RTTN, FNBP1L, IQGAP2, PTGES3, MAP7, PTRH1, ACTR6, RTN3, COL24A1, VPS9D1, PDIA6, ETHE1, OSBPL1A, STK25, PFDN5, CHST2, SRP14, EIF3I, ABCC1, SMIM29, SECISBP2L,
TADA2B, RPLP0, ATP5MC3, ECHS1, MOAP1, MKI67, FNDC3B, XKR4, RNF169, RERE, LARP1, TRPM4, BTBD3, PCDH1, FBXO45, MAD2L1, CENPV, UTP3, MEGF8, KIAA1958, PPP1R14B, H2AC16, ANKS3, RPS10, LGI4,
NANOG, RPL6, MPPED2, ZNF573, SRRD, ZFP30, GPS1, ANAPC5, RPL22, SOBP, PACC1, CYCS, POLE3, ENO2, EPAS1, ZNF177, PREX2, MDH1, MEI4, BBS12, RAB33A, SLC25A33, KMT2A, ZNF793, GRIA4,
NID1, GON7, MTPN, CTU2, RPL35A, STRBP, SFPQ, MRPL4, TUBA1B, CAPRIN2, PHGDH, GTF3A, CLPTM1, CCDC6, PDXDC1, RPL32, MGST1, POU5F1, ZIC2, SH3GLB2, RFC3, UBA2, CXorf38, SLC16A1, FGFR1,
UBA1, ATP11C, CELF1, SORBS1, RPL3, ZNF593, SSBP3, PPP3CA, EEF2K, RRAGD, RPS12, WWC3, THRAP3, RC3H1, TM9SF3, PCGF1, GJC1, FOXP1, TSTD1, TTYH1, CDV3, MEGF10, RAPGEF2, CDX4, LARS1,
FLVCR1, ROBO2, RPL34, RPS27A, CHD2, QRICH2, HMBOX1, YWHAE, RICTOR, ZDHHC5, HUWE1, ZNHIT6, ZNF124, PSD3, RPS3A, SNURF, NKX3-1, ARHGAP28, RSL24D1, ATP6V0E1, IGF2BP2, DELE1, DPP9, COL18A1, ARID1B,
CADPS2, PAPOLA, ZNF444, PLCH1, GABRB3, ZNF530, SLTM, NCAN, MAP3K1, C5orf58, COL15A1, RYK, CCNT2, TULP2, KCNIP3, SPATA32, OTOGL, PIP4P2, MBNL1, C3orf38, STMN1, CTNNAL1, TIMM13, ADAM17, EYS,
DCAF13, BAG5, LAMB1, FBXW11, NDUFA1, KIF5B
